Gene set: LJP005 A549 24H-torin-2-0.37
Species: Homo sapiens
Database: Enrichr library LINCS L1000 Chem Pert
Set type: genes differentially expressed after treatment with a drug or compound
Resource: https://clue.io/

Up-regulated or higher (129):
LGALS3 MARCKS KYNU CTTN MTMR11 SAT1 SELENOP GOLGA8A PLAU KLF6 H2AC6 FNTA PIK3IP1 IGFBP7 ABCA1 WDR45 ATP9A CDKN1B GOLGA8H MNT SLC16A6 POLR1D MAP2K5 DDIT3 CCNG2
CSNK2A2 PDGFC TXNIP RPL38 DCLK1 DNAJB2 GLS RSRP1 GPX4 CCNB1IP1 BEX1 PNRC1 PARP6 CIRBP RELB NT5E MGLL RPS11 FAM50A ZFP36L2 QPCT IRS2 KCNN4 MYOF IGBP1
VAT1 STX1A EGFR ABCC3 ABCG1 PTPRO SLC35G2 TSC22D3 LETMD1 PYGB EIF3E N4BP2L2 HEBP1 FAXDC2 FOSB RHOF PILRB TPP1 ASAH1 MAFF SEMA3C SAMD4A ANXA4 EIF4B GATAD1
EPAS1 MXI1 HSD17B11 HLA-E NPC1 DUSP4 PDGFD GOLGA8B DOCK9 CD55 EGR3 NPIPB3 APOD PHYH GALC CSGALNACT1 DKK3 GPR137B NPIPA1 PKD1P1 HBP1 CAMLG EGR2 SNHG32 ITGA3
MAF OPHN1 IFI6 NR4A2 RRAGC ZNF277 MET NR4A3 SLC25A6 ELOVL4 CREBL2 BCL3 ST3GAL5 LXN CDKN1C RGS10 BEX3 GSN ETHE1 AMIGO2 ORAI3 FOXO4 GADD45B SOX4 SPOCK1
PPP1R15A OPTN VDAC1 EIF2S3

Down-regulated or lower (190):
BTG3 ASPM KRT5 CENPU CDKN3 HMMR AURKB LSM3 ORC6 EXO1 BRCA1 CDC25A KIF4A GINS3 NCAPG KIF20A CENPE RANBP1 HMGB2 CTSZ DUT RFC4 CENPN NCAPG2 MYBL2
BUB1 APOBEC3B NDC80 LMNB1 MAD2L1 GTSE1 CKS1B FOXM1 ATAD2 CSRP2 CCNF RPA3 ASF1B CCND3 SPC25 CENPF ZWINT CEP55 CHEK2 POLE2 CSE1L MCM2 SIVA1 SERPINA3 EIF4EBP1
RAD54B CXCL14 MIS18A PBK PGAM1 CYB5A RNASEH2A CDC6 EMP2 POLR3K CDC7 LTF MELK RACGAP1 DTL QPRT RAD51AP1 RFC3 MCM3 S100A9 CENPM LRIG1 MYCBP YKT6 CCNA2
C4BPA FEN1 TK1 DLGAP5 KIF14 MCM6 E2F8 PLK1 KIF15 HJURP RMI1 CDK1 MCM5 TRIP13 HMGCS1 CD69 TUBG1 GINS1 MAL AQP3 POLA2 TTK TYMS NEK2 KIF23
ESR1 SPDL1 NUP107 AURKA CSRP1 BIRC5 IGFBP2 NAT1 WDHD1 ATP5MC1 NDC1 NCAPH DSCC1 GINS4 CENPA LIG1 ANP32E NUSAP1 SNRNP25 SKP2 UBE2C AK4 MCAM SMC4 TMPO
TIPIN CDC45 IGL PHGDH RRM2 LBR NEIL3 VRK1 PRIM1 TIMELESS STRA13 FKBP11 SKA1 TMEM14A CNN3 NES TDP1 GINS2 RAD51 SPAG5 PLK4 KIF11 H2AX ESPL1 SDF2L1
OIP5 FBXO5 TPX2 TOP2A MKI67 DNA2 USP1 TMEM97 KRT13 SUV39H1 RFC5 ECT2 PRC1 MCM10 DHFR SMC2 BCHE PCLAF FABP5 RAD51C TSPAN13 KIF18B DBF4 STMN1 MCM4
FANCI STIL HAT1 RAD54L S100A8 CDK2 PSAT1 AK1 LSM4 CDC20 RFC2 SHCBP1 NUDT1 GCLM CDCA3
